# LJP006 HS578T 3H-QL-XII-47-3.33

Organism: Homo sapiens
Source: Enrichr library LINCS L1000 Chem Pert
Set type: genes differentially expressed after treatment with a drug or compound
Resource: https://clue.io/

Up-regulated or higher (59):
- NR3C1 (nuclear receptor subfamily 3 group C member 1)
- TSPAN8 (tetraspanin 8)
- NR4A3 (nuclear receptor subfamily 4 group A member 3)
- WEE1 (WEE1 G2 checkpoint kinase)
- CDKN1A (cyclin dependent kinase inhibitor 1A)
- HBEGF (heparin binding EGF like growth factor)
- EGR3 (early growth response 3)
- KLF10 (KLF transcription factor 10)
- NRIP1 (nuclear receptor interacting protein 1)
- IRS1 (insulin receptor substrate 1)
- KLF6 (KLF transcription factor 6)
- F2RL1 (F2R like trypsin receptor 1)
- PMAIP1 (phorbol-12-myristate-13-acetate-induced protein 1)
- EGR1 (early growth response 1)
- BTG1 (BTG anti-proliferation factor 1)
- ISG20 (interferon stimulated exonuclease gene 20)
- BCL6 (BCL6 transcription repressor)
- CCNL1 (cyclin L1)
- KLF4 (KLF transcription factor 4)
- CBLB (Cbl proto-oncogene B)
- GEM (GTP binding protein overexpressed in skeletal muscle)
- MYC (MYC proto-oncogene, bHLH transcription factor)
- ALCAM (activated leukocyte cell adhesion molecule)
- BHLHE40 (basic helix-loop-helix family member e40)
- ATF3 (activating transcription factor 3)
- TACSTD2 (tumor associated calcium signal transducer 2)
- RCBTB2 (RCC1 and BTB domain containing protein 2)
- EGR2 (early growth response 2)
- ID2 (inhibitor of DNA binding 2)
- ARID5B (AT-rich interaction domain 5B)
- GADD45A (growth arrest and DNA damage inducible alpha)
- EDN1 (endothelin 1)
- FLRT2 (fibronectin leucine rich transmembrane protein 2)
- IRS2 (insulin receptor substrate 2)
- NIBAN1 (niban apoptosis regulator 1)
- JUNB (JunB proto-oncogene, AP-1 transcription factor subunit)
- NFIL3 (nuclear factor, interleukin 3 regulated)
- GBP1 (guanylate binding protein 1)
- HES1 (hes family bHLH transcription factor 1)
- F3 (coagulation factor III, tissue factor)
- IER2 (immediate early response 2)
- SMAD3 (SMAD family member 3)
- TIPARP (TCDD inducible poly(ADP-ribose) polymerase)
- CLU (clusterin)
- CSRP2 (cysteine and glycine rich protein 2)
- FOSB (FosB proto-oncogene, AP-1 transcription factor subunit)
- PTGS2 (prostaglandin-endoperoxide synthase 2)
- SELENOP (selenoprotein P)
- TUFT1 (tuftelin 1)
- SOX4 (SRY-box transcription factor 4)
- DDX3Y (DEAD-box helicase 3 Y-linked)
- JUN (Jun proto-oncogene, AP-1 transcription factor subunit)
- SERPINB2 (serpin family B member 2)
- ADAMTS1 (ADAM metallopeptidase with thrombospondin type 1 motif 1)
- CDK5R1 (cyclin dependent kinase 5 regulatory subunit 1)
- DHRS2 (dehydrogenase/reductase 2)
- LIF (LIF interleukin 6 family cytokine)
- MAFF (MAF bZIP transcription factor F)
- CCN2 (cellular communication network factor 2)

Down-regulated or lower (30):
ACP5 ADIRF ASS1 CD74 CHMP4A COL11A1 COL6A2 COMP CPM CRIP1 CYCS DCN DDIT4 FADS1 FGFR3 GNPTAB IL27RA KCNJ2 LUM NT5E OLFM4 PAPSS2 PPP1R3C PRKAR2B PTGDS
SCD SLC27A2 TGFB1 TGM2 WFDC1
